BRD-K92428232_GSK-461364_A549_24_h_0.04_um
Homo sapiens, Harmonizome dataset LINCS L1000 CMAP Signatures of Differentially Expressed Genes for Small Molecules

Set type: small molecule perturbation
Association: gene-small molecule associations by differential expression of gene following small molecule perturbation
Measurement: gene expression by L1000 assay

Increased expression (16):
- 1060P11.3
- AURKA (aurora kinase A)
- CDKN1A (cyclin dependent kinase inhibitor 1A)
- CX3CR1 (C-X3-C motif chemokine receptor 1)
- CYTL1 (cytokine like 1)
- EGR1 (early growth response 1)
- GNAS (GNAS complex locus)
- HMG20B (high mobility group 20B)
- JMJD6 (jumonji domain containing 6, arginine demethylase and lysine hydroxylase)
- PDIA5 (protein disulfide isomerase family A member 5)
- PLEKHB1 (pleckstrin homology domain containing B1)
- RELB (RELB proto-oncogene, NF-kB subunit)
- SERPINE1 (serpin family E member 1)
- TGFBI (transforming growth factor beta induced)
- TMEM158 (transmembrane protein 158)
- WT1 (WT1 transcription factor)

Decreased expression (38):
- RNASE4 (ribonuclease A family member 4)
- ANK2 (ankyrin 2)
- TOP2A (DNA topoisomerase II alpha)
- UBE2C (ubiquitin conjugating enzyme E2 C)
- WWTR1 (WW domain containing transcription regulator 1)
- ZDHHC6 (zDHHC palmitoyltransferase 6)
- TFAP2A (transcription factor AP-2 alpha)
- CAMK2N1 (calcium/calmodulin dependent protein kinase II inhibitor 1)
- HES1 (hes family bHLH transcription factor 1)
- UCP2 (uncoupling protein 2)
- IDH1 (isocitrate dehydrogenase (NADP(+)) 1)
- CCNF (cyclin F)
- CPS1 (carbamoyl-phosphate synthase 1)
- SNAP25 (synaptosome associated protein 25)
- GULP1 (GULP PTB domain containing engulfment adaptor 1)
- RAD51AP1 (RAD51 associated protein 1)
- FGG (fibrinogen gamma chain)
- FBP1 (fructose-bisphosphatase 1)
- CRIP1 (cysteine rich protein 1)
- CDK1 (cyclin dependent kinase 1)
- CDH11 (cadherin 11)
- AKR1C3 (aldo-keto reductase family 1 member C3)
- STMN2 (stathmin 2)
- DCN (decorin)
- DTL (denticleless E3 ubiquitin protein ligase adapter)
- AGR2 (anterior gradient 2, protein disulphide isomerase family member)
- RRM2 (ribonucleotide reductase regulatory subunit M2)
- TFAP2B (transcription factor AP-2 beta)
- CALD1 (caldesmon 1)
- SYT1 (synaptotagmin 1)
- NET1 (neuroepithelial cell transforming 1)
- MDK (midkine)
- ZWINT (ZW10 interacting kinetochore protein)
- UBE2A (ubiquitin conjugating enzyme E2 A)
- MGP (matrix Gla protein)
- CLU (clusterin)
- CDCA4 (cell division cycle associated 4)
- LAMP5 (lysosome associated membrane protein 5)
